Organism: Homo sapiens
Source: Harmonizome dataset Tahoe Therapeutics Tahoe 100M Perturbation Atlas
Set type: drug perturbation
Association: gene-drug perturbation associations by differential expression of gene following drug perturbation
Measurement: gene expression by RNA-seq

Increased expression (100):
CRIM1 ACTG1 SPTBN1 SMAD3 DSCAM AHNAK NR3C1 NPM1 KYNU PCBP2 HSP90AB1 TRIO GPRC5A SRGAP1 TBC1D8 NAV2 PALM2AKAP2 HNRNPA1 PDLIM5 PABPC1 FMNL2 BNIP3L TIPARP MYH9 HIVEP2
NFE2L2 OGA PPP1R15A DYNC1H1 FNDC3B MDM2 ETNK1 HERC4 NRIP1 MYOF EIF3A NEDD4 NEDD4L RASA2 EREG TMEM156 AKAP13 SPAG9 DGKD PDZD8 EIF4G2 SLC35F3 ABTB2 DNAJC5 USP47
WDR43 ARHGAP26 GLS2 SAMD4A IMMP2L PICALM SMYD3 UBR5 FNIP1 TNIP1 DCBLD2 BIRC6 EEF2 EEF1A1 RBPMS HSPD1 TFPI HUWE1 RUNX1 PSME4 TPM3 LRPPRC UGCG GPATCH2L CA8
ECT2 SET IGF1R UBASH3B PUM2 PRELID2 ARHGAP5 RAB10 KLF7 MYL6 QKI LMO7 NCEH1 SH3KBP1 APP EIF4B AGO2 USP9X ADAM9 NBAS SEMA3C GOLGA4 NPAS2 ABL2 UBA6

Decreased expression (100):
- TMSB10 (thymosin beta 10)
- IGFBP3 (insulin like growth factor binding protein 3)
- GAPDH (glyceraldehyde-3-phosphate dehydrogenase)
- VIM (vimentin)
- PDE4D (phosphodiesterase 4D)
- NDRG1 (N-myc downstream regulated 1)
- IGFBP4 (insulin like growth factor binding protein 4)
- FTL (ferritin light chain)
- PTMA (prothymosin alpha)
- RPS19 (ribosomal protein S19)
- RPLP1 (ribosomal protein lateral stalk subunit P1)
- RPS6 (ribosomal protein S6)
- KRT81 (keratin 81)
- TPT1 (tumor protein, translationally-controlled 1)
- EIF1 (eukaryotic translation initiation factor 1)
- FTH1 (ferritin heavy chain 1)
- CD55 (CD55 molecule (Cromer blood group))
- S100A10 (S100 calcium binding protein A10)
- AKR1C2 (aldo-keto reductase family 1 member C2)
- SERPINE1 (serpin family E member 1)
- EGR1 (early growth response 1)
- RPS24 (ribosomal protein S24)
- HSPA5 (heat shock protein family A (Hsp70) member 5)
- S100A6 (S100 calcium binding protein A6)
- RPL31 (ribosomal protein L31)
- PKM (pyruvate kinase M1/2)
- CA12 (carbonic anhydrase 12)
- PAPPA (pappalysin 1)
- ANXA4 (annexin A4)
- ZMYND8 (zinc finger MYND-type containing 8)
- RPL23 (ribosomal protein L23)
- MT2A (metallothionein 2A)
- MAML3 (mastermind like transcriptional coactivator 3)
- IFI6 (interferon alpha inducible protein 6)
- RPL35A (ribosomal protein L35a)
- RPL19 (ribosomal protein L19)
- EHBP1 (EH domain binding protein 1)
- RIN2 (Ras and Rab interactor 2)
- RPS23 (ribosomal protein S23)
- RNF213 (ring finger protein 213)
- RPL34 (ribosomal protein L34)
- SERPINB1 (serpin family B member 1)
- ZFP36L1 (ZFP36 like 1 zinc finger CCCH-type)
- IGFBP1 (insulin like growth factor binding protein 1)
- HLA-B (major histocompatibility complex, class I, B)
- RPL28 (ribosomal protein L28)
- RPS29 (ribosomal protein S29)
- RPS16 (ribosomal protein S16)
- ZBTB20 (zinc finger and BTB domain containing 20)
- PARP14 (poly(ADP-ribose) polymerase family member 14)
- SLC38A1 (solute carrier family 38 member 1)
- RPS11 (ribosomal protein S11)
- RPS13 (ribosomal protein S13)
- LMNA (lamin A/C)
- EFNA5 (ephrin A5)
- CALM2 (calmodulin 2)
- ALDH1A1 (aldehyde dehydrogenase 1 family member A1)
- RPLP2 (ribosomal protein lateral stalk subunit P2)
- HMGA1 (high mobility group AT-hook 1)
- RPS27A (ribosomal protein S27a)
- TPM1 (tropomyosin 1)
- RPS14 (ribosomal protein S14)
- RPS5 (ribosomal protein S5)
- ABCC3 (ATP binding cassette subfamily C member 3)
- BTG1 (BTG anti-proliferation factor 1)
- B2M (beta-2-microglobulin)
- RPL8 (ribosomal protein L8)
- OSMR (oncostatin M receptor)
- RPS8 (ribosomal protein S8)
- ISG15 (ISG15 ubiquitin like modifier)
- RPL38 (ribosomal protein L38)
- FBXO11 (F-box protein 11)
- IFIH1 (interferon induced with helicase C domain 1)
- RPS27 (ribosomal protein S27)
- SP100 (SP100 nuclear body protein)
- MCL1 (MCL1 apoptosis regulator, BCL2 family member)
- IFIT3 (interferon induced protein with tetratricopeptide repeats 3)
- ARL4C (ARF like GTPase 4C)
- ZFHX3 (zinc finger homeobox 3)
- RPL32 (ribosomal protein L32)
- AUTS2 (activator of transcription and developmental regulator AUTS2)
- CALM1 (calmodulin 1)
- MYO1E (myosin IE)
- ASTN2 (astrotactin 2)
- RRBP1 (ribosome binding protein 1)
- MYADM (myeloid associated differentiation marker)
- WSB1 (WD repeat and SOCS box containing 1)
- AKAP12 (A-kinase anchoring protein 12)
- CP (ceruloplasmin)
- PPIB (peptidylprolyl isomerase B)
- HIP1 (huntingtin interacting protein 1)
- RPL36A (ribosomal protein L36a)
- ATP1B1 (ATPase Na+/K+ transporting subunit beta 1)
- S100A11 (S100 calcium binding protein A11)
- RPS21 (ribosomal protein S21)
- BMPR2 (bone morphogenetic protein receptor type 2)
- RIGI (RNA sensor RIG-I)
- PYGL (glycogen phosphorylase L)
- ERGIC1 (endoplasmic reticulum-golgi intermediate compartment 1)
- UBB (ubiquitin B)

Gene list: Tubulin inhibitor 6_A549
Tubulin inhibitor 6 perturbation in A549 cell line (Tahoe Therapeutics)
